Gene set: Notch2 Complements Notch1 Inductive GSE148441 1
Species: Mus musculus
Database: Enrichr library RNAseq Automatic GEO Signatures Mouse
Study: GSE148441
Set type: genes differentially expressed between conditions of a GEO RNA-seq study

Up-regulated or higher (250):
Armc10, 8030474K03Rik, Gm14336, Pla2r1, Atp1a1, Il31ra, 2310009B15Rik, Apoa2, Efcab3, Mdh1, Cnksr3, Anapc7, Rpl37rt, Rps10, Zcchc2, Rps28, Rps23, Rpl23, B430218F22Rik, Gm5069, Tcte2, Scap, Rtraf-ps, Rps15a, S2bpcox16,
Spsb4, Mpzl2, Srp14, Gm12757, Fam110a, Bod1, Gm13623, Gm9920, Utp25, Dipk1b, Prtg, Fbp1, Crhbp, Prdx2, Omp, Hmox2, Immp2l, Etfdh, Csrp1, Gm8976, S100a5, Rack1, Rpl9, Tamalin, Rpl26,
Rps16, Ccdc120, Rps7, Adamts3, Tmem200b, Rpl39, Rplp2, Ctla2b, Erg, Ptgr1, Rpl37a, Ccdc69, Smtn, Serpinb6b, Rp9, Ubash3a, Mospd3, Rps17, Snrnp25, Xtbd1, Akap17b, Mrps16, BC028528, 2810459M11Rik, Cd48,
Rpl17, Rps27rt, Mrps6, Rps20, Adprh, Rpl32, Acot7, Ppic, B9d2, Ankrd13a, Rhobtb3, Ephb2, Gm6576, Rps24, AW011738, Rps29, Chst2, Rida, Naxe, Pet100, Myl4, Gys2, Rbm43, Esam, Atp5f1e,
Mettl18, Mettl22, Rpl36a, Trp53, Supt3, Sart1, Rilpl2, Fxn, Ociad2, Angptl4, Uba52rt, Hexim1, B3galt5, R3hcc1, Otos, Kcnn4, Adissp, Rpusd4, Hbegf, Slc16a10, Vamp5, Rasal1, Cabcoco1, Pmm1, Rps3a1,
Elp3, Ndufa6, E2f3, Atp1b3, Itgb6, Gm8805, Prkag2, Klk8, Csk, Rpl37, Rps11, Rpl38, Nqo1, Alpk2, Plvap, Afdn, Rhbdd3, Gmpr, Kazn, Bcl2l14, Gm12366, Gm3148, Rnaseh2a, Il22ra2, Pithd1,
Rbm38, Nelfcd, Gm9794, Tacc2, Spast, Rps9, Mdfi, Rnf180, Rpl5, Hint2, Hsbp1, Pla2g12a, Rpl35, Rps14, Arhgef5, Gm7331, Parn, Siglecf, Rpl13, Twnk, Il1rl2, Gm15427, Mettl26, Rps18, B4galnt2,
Crppa, Amdhd2, Rps4x, Rpl18a, Slc16a7, Bzw2, Clybl, Kpna2rt, Rps13, Fundc2, Kcnj16, Msh2, Gm3696, Pigyl, Hhipl2, Agrn, Aamp, Cmklr1, Uqcc6, Rpl23a, Psmg2, Tfr2, Cdc26, Romo1, Ccdc85b,
Rpl31, F2rl3, Dym, H2bc12, Olfm5, Nrarp, Stox1, Prkab1, Pex7, Tnfrsf8, Ddt, Rpl15, Rpl12-ps1, Snx31, Gm15500, Gsdme, Tfam, Eif3f, Exosc4, Kash5, Rps16-ps2, Gne, Chit1, Ppp1r35, Gatd3a,
Fcrl1, Rplp0, Rpl21, Zbed3, Ccdc85c, Svep1, Sytl4, Rpl36, Akr1b1, Cnpy2, Gm5148, D630045J12Rik, Deptor, Itga9, Gm5305, Cdv3, Serf1, Scrn2, Pheta2, Egln1, Ubac2, Arl11, Bkgd, Dtx1, Rpl18

Down-regulated or lower (250):
Cd80, Slc35a2, Tet2, Acot1, Tarm1, Thsd4, Fam107b, Susd2, Tango2, Ppp1ccb, Ppp1r36dn, Tmigd3, Tmem268, Clec12a, Cytip, Cyp4f16, Phyh, Tns4, Pim2, Klhl3, Tlr1, Ifnar2, Zcchc14, Gpr155, Cxcl16,
Gramd1b, Susd6, Trappc8, Vsir, Fam219b, Rb1, Parp3, Skil, Mtmr10, Zfp781a, Mef2a, Ube2w, Akap10, Kdm7a, Ndel1, Nrg2, Gpx3, Iqsec1, Ap5b1, Mmel1, Styk1, Tor1aip1, Ilk, Rgs14, Atxn1l,
3110070M22Rik, Arhgap20, Arl13b, Spon2, Clcn3, Mthfs, Stard9, Klrb1f, Rassf1, Map4, Gm14442, Iffo2, Psap, Slc35f6, Arid5b, Adtrp, Atp2c1, Hif1a, Aqp3, GM20699, Jarid2, Limd1, Slc26a10, Rps15a-ps6, RP23-417L14.6,
Rgmb, Rab4b, Lmbrd1, Mthfr, Tgfbrap1, Niban1, Thbs1, Usp33, Polg, Tspyl2, Atp1b2, Morn3, Itgb2, Evi5, Tbkbp1, Pias1, Crtam, Hycc2, Spx, Tatdn1, Rgs11, Wsb1, Syngr1, Asap1, Cxcr3,
Jam2, Tmem198, Gm10134, Ccng1, Arhgef28, Dpp7, Rap2a, Tex14, Adgrb2, Mapk7, Gm17083, Ero1b, D5Ertd579e, Tnfsf4, Glg1, Itfg1, Ifngr2, Klrd1, Anxa2, Arhgef12, Hip1, Cabp7, Btbd16, Ap3s1, Hykk,
Id2, Plagl1, Xdh, Vps13c, Rara, Ckb, Sfxn5, Bltp3b, Gm14387, Klhl28, Errfi1, Sgpl1, Reep2, Icam1, Nptn, Ncoa3, Kcnd1, Rasgrp4, Dact1, Ncoa1, Fam124b, Clcn7, Togaram2, Syt12, Mdc1,
Aldh3a2, Inpp4a, Bmpr2, Klrb1c, Tbx21, Dip2a, Gm13147, Ccr2, Ptpn5, Lyst, Setbp1, Cpeb4, Ep300, Lpar1, Slc8b1, Derl3, Kcnj10, Zdhhc23, Adamtsl3, Tsga10, Cpq, Ahnak, Wdr26, Tmem50b, Tox3,
Cpt1b, Sbno2, Slc12a9, Derl2, Dhrs9, Ell3, Plbd2, Tep1, Ficd, Prickle3, Cysltr1, Pdcd1lg2, Dus2, Dusp22, Zfp677, AC182748.3, Apobr, Filip1l, Fam161a, Yes1, Il2rb, Gm6565, Camta2, Tmem25, Tmem278,
Clec4a1, Arl8a, Zfp976, Acap2, Parp8, Raph1, Emb, Ripk1, Tmem26, Camsap2, Zfp429, Fgd4, Dpy19l4, Asb6, Serpine2, Zfp623, Spock2, Trip11, Qpctl, Samd8, Kcnk7, Pofut4, Man2b2, Pkib, Atad2b,
Slc12a4, Evi2b, Pid1, Galnt18, Pde4dip, Clock, Slc38a11, C330018D20Rik, Klf7, Vps11, Acadsb, Zfp516, Tektip1, Nlrp3, Plcb3, Zmat3, Gm5127, Atrn, Galnt3, Ddhd2, Gria3, Tnfrsf14, Fxyd4, Osbpl3, Elovl6
